Organism: Homo sapiens
Source: Enrichr library RummaGEO DrugPerturbations 2025
Set type: genes differentially expressed after treatment with a drug or compound
Resource: https://rummageo.com/

Up-regulated or higher (407):
AAK1, ABCC2, ABHD4, ABL2, ABRAXAS2, ACBD3, ADAMTS12, ADGRF4, ADRM1, AFTPH, AKAP9, AKR1C1, AKR1C4, ALKBH1, ALS2, AMN1, ANKHD1, ANKRD49, AP1G1, APPBP2, ARCN1, ARFIP2, ARID3B, ARMCX3, ASXL2,
ATG101, ATG12, ATP6V0B, ATP6V1B2, B4GALNT1, BABAM1, BAG1, BAG5, BCDIN3D, BCL11B, BCL9L, BIN1, BLOC1S3, BLTP3B, BNIP3, BOLA2-SMG1P6, BRF2, BRPF3, BTN2A1, C11orf86, C19orf47, C19orf81, C1QTNF2, C8orf76, CA13,
CAMSAP2, CARD6, CASC3, CASTOR2, CCDC174, CCDC186, CDC26, CENPO, CHPF2, CLEC1B, CLINT1, CLIP1, CLSTN1, COPB1, CREB3L4, CREM, CSRNP1, CSRNP2, CWF19L2, CXCL8, DAGLB, DAPK3, DCAF10, DCUN1D3, DHDDS,
DHX16, DIS3, DMAC2, DNAJB2, DNAJB5, DNAJC25, DPF2, DPP9, DST, DUSP3, DUSP5, DYNC1H1, ECD, EDC3, EFHB, EGF, EGFL7, EID3, EIF2AK3, EIF2B4, EIF4E2, EIF5, EMC3, ERCC4, ERP44,
ETV3, EXOC8, F2RL2, FAM13B, FAM219A, FAM50A, FASTKD5, FBXO30, FHIP2A, FKBP14, FLNA, FOSL2, FTL, FTSJ3, GABARAPL1, GABRA1, GABRQ, GALK2, GCLC, GGNBP2, GMNN, GNL3, GOLGA3, GOLGA4, GOLGA8B,
GOLGB1, GOLPH3L, GPANK1, GPATCH1, GPKOW, GPNMB, GRIN2D, HBE1, HBG2, HELZ, HEXB, HEXIM2, HLA-E, HMCN1, HNRNPH2, HROB, HSCB, HSPB8, HTATIP2, IDE, IFT20, IL13, ING4, INSC, INTS12,
INTS8, IPMK, IPPK, IRAK2, ITPKC, IWS1, KAT7, KCNAB1, KIF3B, KIZ, KLHL21, KPNA1, L3MBTL2, LASP1, LMNA, LNP1, LRP12, LYSMD3, MADD, MAFK, MAP3K2, MAP4K2, MAP7D1, MARCHF7, MBD4,
MBOAT7, MCEE, MCPH1, MED18, METAP1, MIS12, MKLN1, MLLT11, MORF4L2, MPHOSPH10, MPZ, MRTFA, MTRF1L, MYL6, MYNN, NAA25, NANS, NAT8, NCR3, NES, NFX1, NFXL1, NMT1, NPLOC4, NQO1,
NQO2, NR0B1, NRIP3, NSFL1C, NUB1, NUMBL, NUP88, NYAP1, OSBP, OSGIN1, P4HA2, PAGE2B, PARP2, PCDHB16, PCYT1A, PELO, PGBD1, PHLDA1, PHLDA2, PHRF1, PHTF1, PI4K2A, PIAS1, PIK3C3, PLAA,
PLEKHA4, PLEKHM1, PLPP3, PLPPR2, POMZP3, PPP1R15B, PPP2R2A, PPP2R2D, PPP2R5B, PRDM10, PRDM4, PRELID3A, PRMT5, PRRT3, PSMC5, PSMC6, PSMD1, PSMD11, PSMD12, PSMD3, PSMD4, PSME4, PTPN1, PTPRN, PTRH2,
RAB18, RAD18, RBM11, RBM22, RBM34, RDH12, RELA, RENBP, RFESD, RFX3, RIC8A, RNF114, RNF213, RNF25, RNF6, RPAP2, RSBN1L, S100A13, SAMD8, SAT2, SBK3, SCRN1, SDF2, SEC13, SEC23IP,
SEC24A, SEC24B, SEC24C, SEC61G, SELENOI, SELENOK, SH3BP5L, SHC1, SIK3, SIRT4, SLC10A3, SLC20A1, SLC30A7, SLC33A1, SLC35A2, SLC35B1, SLC38A1, SLC39A7, SLC3A2, SLC4A1AP, SLC5A11, SLC61A1, SLC66A1, SLC7A6OS, SLCO2B1,
SOCS5, SPART, SPATS2, SPHK1, SPTY2D1, SQSTM1, SRP68, SRPRA, SRRM5, SRXN1, STAM, STX3, STX5, TAF13, TATDN1, TBC1D15, TBC1D22B, TBCC, TBK1, TCEAL7, TERF2, TEX19, TEX50, THAP5, THAP9,
TIMM29, TLR6, TM4SF19, TMEM178B, TMEM208, TMEM39A, TMEM87A, TMF1, TNFAIP1, TNFRSF12A, TNNC2, TNNI3, TNPO1, TNXB, TOM1, TP53BP1, TP53INP2, TREML4, TRIM23, TRIM27, TRIM55, TRIP4, TRMO, TSLIG2, TSLIG3A,
TSSC4, TTC1, TTI2, TUBA4A, TUBB2A, TULP3, TXN2, TXNRD1, UBAP1, UBFD1, UBN1, UBN2, UBXN4, UGDH, UNKL, UPP1, USP36, UTP3, VCP, VMA12, VPS53, VWA7, WHAMM, XAB2, XBP1,
XRN1, YIPF3, YKT6, ZBED8L, ZBTB21, ZBTB38, ZC3H18, ZC3HC1, ZCCHC10, ZFAND5, ZFPM1, ZFR, ZKSCAN1, ZNF222, ZNF24, ZNF267, ZNF281, ZNF398, ZNF57, ZNF593, ZNF622, ZNF668, ZNF670, ZNF761, ZNF791,
ZNF823, ZNF845, ZNRD2, ZRSR2, ZSCAN21, ZSCAN26, ZSWIM1

Down-regulated or lower (1093):
ABCA3, ABCA7, ABCB10, ABCB9, ABHD14B, ABHD2, ABO, ACAA1, ACACA, ACACB, ACAD9, ACADSB, ACBD4, ACBD6, ACBD7, ACLY, ACSM1, ACSS2, ADA, ADAM22, ADAM8, ADAMTS19, ADAMTS3, ADAMTSL4, ADAMTSL5,
ADAT2, ADCK5, ADCY4, ADCY8, ADD2, ADGRA2, ADGRB3, ADGRG2, ADGRL1, ADSS1, AGO1, AGO2, AGRN, AHRR, AIF1L, AIG1, AK7, AKAP5, AKAP7, AKT1, AKT2, ALDH5A1, ALG13, AMH, AMMECR1,
AMT, ANAPC1, ANK1, ANKFY1, ANKMY1, ANKRD16, ANKRD24, ANKRD27, ANKRD34C, ANKRD36, ANKRD36B, ANKRD9, ANO8, ANO9, ANP32A, ANTKMT, AP2A1, AP4S1, APEH, APH1B, APLP1, AQP10, ARFRP1, ARHGAP11A, ARHGAP22,
ARHGAP33, ARHGAP39, ARHGAP4, ARHGAP8, ARHGEF39, ARL6IP6, ARMC8, ARVCF, ASB1, ASB16, ASIC4, ASL, ASPHD2, ASPNAT, ASTN2, ATG10, ATG2B, ATP11A, ATP11C, ATP5F1D, ATP7B, ATP8B3, ATPSCKMT, ATRNL1, B3GALT1,
B3GAT2, BAHCC1, BANK1, BBS5, BCKDHB, BCL11B, BCL7A, BEGAIN, BIRC3, BMX, BOK, BOP1, BPHL, BRME1, BRWD3, BTBD8, BTNL9, C10orf95, C16orf95, C17orf113, C1orf159, C1orf226, C20orf204, C21orf58, C2CD5,
C4orf46, C5orf63, C6orf136, C6orf163, CABIN1, CACNB2, CALCA, CAMKK2, CARD9, CASKIN1, CAST, CATSPER2, CBX3, CBX5, CCDC14, CCDC169, CCDC57, CCDC61, CCDC68, CCDC78, CCDC85C, CCND1, CCNF, CCNO, CD163L1,
CD2, CD226, CD46, CD99L2, CDC42BPA, CDC42BPG, CDC7, CDCA7, CDCA8, CDK2, CENPA, CENPE, CENPF, CENPW, CEP135, CEP164, CEP192, CEP63, CEP83, CES3, CFAP161, CFAP299, CFAP418, CFI, CFLAR,
CHCHD7, CHD7, CHIC1, CHRFAM7A, CHST2, CHST3, CHURC1-FNTB, CKMT1A, CLCNKB, CLN6, CLSTN3, CLTCL1, CMTM4, CNKSR3, CNTRL, COL18A1, COL21A1, COL4A4, COL4A5, COLGALT1, COMTD1, COQ2, COQ7, CORO7-PAM16, COX20,
COX6C, CPLANE2, CPSF1, CR1, CR1L, CR2, CRACR2B, CRB2, CROT, CS, CTBP1, CTDSP1, CTF1, CTPS1, CTXN1, CUL9, CYB5R5, CYP2D7, CYP2R1, CYP4V2, CYTH3, D2HGDH, DAAM2, DAZAP1, DBNDD1,
DCBLD2, DCST1, DCUN1D4, DECR2, DENND11, DENND1A, DENND1B, DENND6B, DEPDC4, DEPDC5, DEUP1, DGAT1, DGKZ, DHCR7, DHH, DHODH, DHRS11, DIPK1B, DIS3L2, DLK1, DLX1, DNA2, DNAAF9, DNAH1, DNAJC19,
DNMT1, DNMT3B, DOCK4, DOCK9, DOP1A, DOP1B, DRC8, DSC3, DUSP9, DVL1, DYNC2I2, DZIP3, E2F2, E2F3, E2F5, E2F8, EDARADD, EHBP1L1, EIF4EBP2, ELAC1, ELFN1, ELOVL6, ELOVL7, ELP6, EMC10,
EMID1, EML3, ENC1, ENG, ENGASE, ENOSF1, ENTPD2, ENTPD5, EPPK1, EPX, ERBB2, ERCC2, ERICH2, ERN1, ESPL1, ESYT1, ETS1, EVL, EXOC3L4, EXOG, EXOSC8, F2RL1, F8, FADS2, FAM149B1,
FAM162A, FAM178B, FAM86B1, FANCE, FANCI, FANCL, FAR2, FBF1, FBRSL1, FBXO31, FBXO4, FBXO41, FCSK, FDPS, FDXR, FGFR3, FGFR4, FKBP5, FKTN, FLACC1, FNDC10, FOXP1, FOXP3, FRMD4A, FSIP2,
FUS, FUT7, FXYD7, GABBR1, GAD1, GAL3ST3, GALNTL6, GBP4, GCDH, GCSH, GDA, GEN1, GFI1, GGACT, GGCT, GHDC, GLB1L2, GLCCI1, GLUL, GLYAT, GNAQ, GNG5B, GOLGA6L9, GOLIM4, GP1BA,
GP1BB, GPCPD1, GPHN, GRAMD1A, GRAMD4, GRB10, GRK2, GSDME, GSE1, GSTK1, GTF2H3, GTF2IRD1, GTPBP6, GUF1, GYG2, H1-10, H2AC11, H2AC6, H2BC11, H2BC12, H2BC21, H2BC4, H3C7, HAND2, HAUS5,
HDAC6, HDAC7, HECW2, HES6, HFM1, HGH1, HGSNAT, HIVEP3, HLCS, HMBOX1, HMBS, HMG20B, HMGB2, HMGB3, HMGN1, HMGN2, HMGN5, HMX3, HNRNPA1, HNRNPA2B1, HNRNPA3, HNRNPD, HNRNPU, HOMEZ, HOXB8,
HOXB9, HOXC4, HPDL, HPN, HPS4, HS3ST2, HSPD1, HSPG2, HTR1F, ICA1, ICAM5, IDNK, IDUA, IFT140, IFT27, IGF1R, IGF2BP1, IGF2BP2, IGSF3, IKBKB, IL16, IL40, IMMP2L, INCENP, INF2,
ING5, INHA, INSR, IPO4, IPO8, IQGAP3, IQSEC2, IRAK1BP1, IRX5, ISYNA1, ITGA2B, ITGAM, ITK, ITPK1, ITPR3, IZUMO1, JAK2, JAKMIP1, JRK, KAT14, KCNH2, KCNJ11, KCNQ4, KCNQ5, KCTD15,
KIAA1614, KIF14, KIF18B, KIF23, KIF7, KISS1R, KIT, KLF13, KLF3, KLHDC4, KLHL27, KLHL32, KLHL36, KLRK1, KMT5A, KNTC1, KREMEN2, KRTCAP3, KSR2, L3MBTL1, LAMP3, LARGE2, LARP1, LCNL1, LDB2,
LDHD, LEF1, LEPROT, LHFPL5, LHPP, LHX4, LHX6, LILRA2, LMBR1, LMNB1, LMO2, LMO7, LOC100533997, LOC102724560, LONP1, LONRF2, LPL, LRBA, LRCH2, LRFN4, LRIG1, LRPPRC, LRRC28, LRRC45, LRRC56,
LRRC7, LRRC75B, LSM8, LTB4R, LTB4R2, LTBP1, LTBP4, LYRM9, LZTS1, MACROD1, MAN1B1, MAP3K13, MAP3K4, MAP4K4, MARCHF4, MARCHF6, MARS2, MAST4, MATK, MBD6, MCCC2, MCIDAS, MECR, MED13L, MED16,
MEF2C, MEGF8, MEIOSIN, METRN, METTL17, MEX3B, MFSD2B, MICAL2, MINK1, MIOS, MKI67, MLC1, MLLT6, MLXIP, MLXIPL, MLYCD, MMAB, MMP15, MMP17, MMP9, MMS22L, MNS1, MNX1, MORC4, MPHOSPH9,
MPP3, MPRIP, MROH1, MRPS25, MS4A4A, MSH5, MSI2, MTA1, MTCL2, MTERF2, MTG1, MTHFD1, MTHFR, MTR, MUS81, MVD, MYB, MYH10, MYO15B, MYO16, MYO18A, MYO19, MYO1D, MYO1E, MYO3B,
MYO9A, N4BP3, NAA40, NADK2, NAGLU, NAIP, NALF1, NASP, NAT10, NAV1, NAV2, NCALD, NCAPD2, NCAPD3, NCAPG2, NCR3LG1, NDUFA10, NDUFV1, NEGR1, NEIL1, NEK3, NEK8, NEU3, NEXN, NFATC2,
NFIA, NFKB1, NHLRC3, NHSL1, NIN, NIPAL1, NKX3-2, NLK, NLRP4, NLRP6, NOD1, NOS1AP, NOTUM, NOX5, NOXA1, NPIPB2, NR5A2, NR6A1, NRM, NSD2, NSMCE4A, NSMF, NT5C, NT5M, NTMT2,
NUCKS1, NUDT13, NUDT14, NUDT15, NUDT7, NUDT8, NUP210, NUP62CL, OBSCN, OBSL1, ODF2, OGDHL, OGT, ONECUT2, OR1F1, OR2AG2, OR2AT4, OR52A5, P2RX1, P3H4, PABIR2, PABPC1L, PABPC4, PACS2, PALS2,
PAPLN, PAPPA, PAQR4, PAQR8, PAX6, PBX4, PCCA, PCLAF, PCMTD2, PCNX4, PCOLCE, PCSK9, PCYOX1L, PCYT2, PDCD6, PDE11A, PDE3B, PDE7A, PDF, PDHA1, PDZD8, PEDS1, PEMT, PER2, PFAS,
PFKFB2, PGAP2, PGAP3, PGLYRP1, PHF19, PHF2, PHF7, PHKA2, PIEZO1, PIF1, PIGO, PIK3C2B, PIK3R2, PIKFYVE, PKD1, PKN3, PKP2, PLAG1, PLAGL1, PLCD1, PLCXD1, PLEKHA5, PLEKHG4, PLEKHH1, PLEKHH3,
PLPPR3, PLXNB1, PLXNB2, PLXNC1, PMEL, PNPO, POGLUT1, POLA1, POLD1, POLE, POLR1E, PON2, POTEE, POTEF, POTEI, POTEM, POU4F2, PPAN-P2RY11, PPARGC1B, PPM1E, PPM1L, PPM1M, PPP1R14C, PPP1R26, PPP1R9B,
PPP2R3B, PPP2R5C, PRKCH, PRKD1, PRKDC, PRKX, PRND, PRPF40B, PRR22, PRR36, PRXL2B, PSMG4, PTGDS, PTGES2, PTGR2, PTK7, PTP4A3, PTPMT1, PTPN22, PTPRB, PTPRS, PWP2, PWWP3A, PYCR2, QSOX2,
QTGAL, R3HDM2, RAB11FIP4, RABGGTA, RABL6, RAD54L, RADIL, RAG1, RALGAPA2, RASGRP1, RASGRP2, RAVER2, RBM17, RBM41, RBMS2, RBMX, RBP5, RCC2, RCCD1, RCSD1, RECQL5, REEP4, REEP6, RELN, RESF1,
RGCC, RGS3, RHEBL1, RIDA, RIMS3, RIPOR3, RMDN3, RNF103-CHMP3, RNF123, RNF125, RNF138, ROBO2, ROGDI, RPGR, RPIA, RSKR, RTEL1, RTKN2, RTP4, RUMY4, RUNX2, RWDD2B, RWDD3, RYR1, SAGE1,
SAMD10, SAPCD1, SASS6, SATL1, SCAI, SCAND3, SCARB1, SCART1, SCD, SCLY, SCN1B, SCRIB, SCX, SDCCAG8, SDSL, SEC14L3, SEC14L6, SEMA3F, SEMA4C, SENP7, SEPSECS, SEPTIN5, SEPTIN8, SETMAR, SFI1,
SFMBT2, SFRP5, SFXN2, SH2D1B, SH2D3A, SIAE, SIGLEC10, SIRAL2, SIRT3, SIRT5, SIVA1, SKA1, SLAIN1, SLC12A2, SLC12A7, SLC16A6, SLC18A2, SLC18B1, SLC22A15, SLC22A5, SLC24A1, SLC25A1, SLC25A10, SLC25A23, SLC25A29,
SLC25A3, SLC25A34, SLC25A35, SLC25A39, SLC25A42, SLC25A48, SLC26A1, SLC27A3, SLC2A4RG, SLC2A8, SLC30A10, SLC33A2, SLC35E2B, SLC37A4, SLC39A11, SLC39A4, SLC44A2, SLC44A5, SLC75A1, SLFN12L, SLFNL1, SLIT2, SLX4, SMARCC2, SMG9,
SMIM19, SMIM38, SNAI3, SNRNP200, SOAT2, SOCS2, SORBS3, SORD, SOX12, SOX18, SOX21, SPAG6, SPATA31C2, SPATC1, SPATC1L, SPDYE10, SPDYE16, SPDYE2, SPIDR, SPPL2B, SPRN, SPTB, SPTBN2, SRD5A1, SREBF1,
SRPK3, SSBP4, ST3GAL3, ST6GALNAC1, ST8SIA6, STARD5, STARD9, STAT3, STAT5A, STAT5B, STEAP3, STIMATE-MUSTN1, STK11, STK25, STK39, STMN3, STRADA, STRIP2, STX2, STXBP5L, SULT4A1, SUN2, SYK, SYNE3, SYNGAP1,
SYT10, SYTL1, TACC3, TAF15, TAS2R38, TBCD, TBCK, TC2N, TCAF1, TCEA2, TCF7, TCP11L1, TEDC1, TEKTIP1, TELO2, TENM3, TERT, TESMIN, TFDP1, TFR2, TGFB3, TGOLN2, THAP6, THG1L, THOC1,
THOP1, TICRR, TIMM8A, TIPE1, TK2, TKFC, TLCD2, TLCD4-RWDD3, TLCD5, TLE2, TLN2, TM7SF2, TMC6, TMC8, TMCO4, TMCO6, TMEM107, TMEM120B, TMEM129, TMEM132A, TMEM150A, TMEM161A, TMEM267, TMEM52, TMEM63B,
TMEM74B, TMOD1, TMPRSS4, TMTC4, TNRC18, TONSL, TOP2A, TOP2B, TP73, TPBGL, TPCN2, TPR, TPX2, TRANK1, TRIM14, TRIM45, TRIM66, TRIOBP, TSEN2, TSEN54, TSLP, TSPAN4, TSTD1, TTC12, TTC31,
TTC39B, TTLL3, TTR, TUBA3D, TUBB4A, TUBE1, TUBGCP2, TXNRD3, UBAC1, UBXN10, UHRF1, ULK3, UNC13D, UNC5B, UPF3A, UPK3BL1, UPP2, UROS, USH1G, USP48, UXT, VAV2, VAV3, VHL, VPS13A,
VPS13D, VPS36, VPS52, VWDE, WDR27, WDR31, WDR35, WDR91, WIPF3, WRAP73, WSCD2, WWC2, WWOX, XNDC1N, XPO1, XYLT1, YJEFN3, ZBTB44, ZC3H7B, ZDHHC21, ZDHHC23, ZFAND1, ZFHX3, ZFP69B, ZFYVE21,
ZFYVE28, ZFYVE9, ZHX3, ZIC2, ZMYND19, ZMYND8, ZNF107, ZNF132, ZNF138, ZNF195, ZNF202, ZNF30, ZNF311, ZNF320, ZNF33A, ZNF33B, ZNF367, ZNF493, ZNF512B, ZNF544, ZNF554, ZNF595, ZNF599, ZNF609, ZNF618,
ZNF648, ZNF649, ZNF677, ZNF681, ZNF69, ZNF695, ZNF706, ZNF708, ZNF709, ZNF711, ZNF736, ZNF738, ZNF76, ZNF772, ZNF780B, ZNF84, ZNF883, ZNF891

Gene list: GSE131649 6 V 8 HEMIN HUMAN
Study: GSE131649
